Gene list: MGS522 Human male vast lat day4 after resistance exercise at days 2 and 3 v baseline day1 GSE45426
Species: Homo sapiens
Database: Enrichr library SysMyo Muscle Gene Sets
Study: GSE45426
Set type: genes differentially expressed in disease samples or models against controls
Resource: http://sys-myo.rhcloud.com/

Down-regulated or lower (94):
- NFYB (nuclear transcription factor Y subunit beta)
- DZIP3 (DAZ interacting zinc finger protein 3)
- TAPT1 (transmembrane anterior posterior transformation 1)
- RBM20 (RNA binding motif protein 20)
- SCML1 (Scm polycomb group protein like 1)
- MAPKAPK5 (MAPK activated protein kinase 5)
- ASB15 (ankyrin repeat and SOCS box containing 15)
- ARL5A (ARF like GTPase 5A)
- CHD1 (chromodomain helicase DNA binding protein 1)
- IFT54 (intraflagellar transport 54)
- PALLD (palladin, cytoskeletal associated protein)
- AHCTF1 (AT-hook containing transcription factor 1)
- PHKA1 (phosphorylase kinase regulatory subunit alpha 1)
- TLN2 (talin 2)
- TSFM (Ts translation elongation factor, mitochondrial)
- RP11-486O13.5
- HIVEP2 (HIVEP zinc finger 2)
- LIFR (LIF receptor subunit alpha)
- NDUFC1 (NADH:ubiquinone oxidoreductase subunit C1)
- HSBP1L1 (heat shock factor binding protein 1 like 1)
- HERC2P10 (HERC2 pseudogene 10)
- EPS15 (epidermal growth factor receptor pathway substrate 15)
- DEK (DEK proto-oncogene)
- GABARAPL1 (GABA type A receptor associated protein like 1)
- AMOTL2 (angiomotin like 2)
- SPRYD7 (SPRY domain containing 7)
- AP3M1 (adaptor related protein complex 3 subunit mu 1)
- MBTD1 (mbt domain containing 1)
- JMJD6 (jumonji domain containing 6, arginine demethylase and lysine hydroxylase)
- CEP95 (centrosomal protein 95)
- UBR1 (ubiquitin protein ligase E3 component n-recognin 1)
- AUTS2 (activator of transcription and developmental regulator AUTS2)
- CD2AP (CD2 associated protein)
- ZC3H8 (zinc finger CCCH-type containing 8)
- GPN3 (GPN-loop GTPase 3)
- MPP7 (MAGUK p55 scaffold protein 7)
- SMU1 (SMU1 DNA replication regulator and spliceosomal factor)
- SH3RF3 (SH3 domain containing ring finger 3)
- HIBADH (3-hydroxyisobutyrate dehydrogenase)
- NUAK1 (NUAK family kinase 1)
- TIMM8A (translocase of inner mitochondrial membrane 8A)
- ZNF146 (zinc finger protein 146)
- SMARCA2 (SWI/SNF related BAF chromatin remodeling complex subunit ATPase 2)
- RAP2C (RAP2C, member of RAS oncogene family)
- PPP3CA (protein phosphatase 3 catalytic subunit alpha)
- NOS2 (nitric oxide synthase 2)
- EOGT (EGF domain specific O-linked N-acetylglucosamine transferase)
- NUBPL (NUBP iron-sulfur cluster assembly factor, mitochondrial)
- PPM1A (protein phosphatase, Mg2+/Mn2+ dependent 1A)
- CPEB3 (cytoplasmic polyadenylation element binding protein 3)
- BCOR (BCL6 corepressor)
- RNF44 (ring finger protein 44)
- IQCH-AS1 (IQCH antisense RNA 1)
- OSER1-DT (OSER1 divergent transcript)
- TADA2B (transcriptional adaptor 2B)
- SMC6 (structural maintenance of chromosomes 6)
- FOXO4 (forkhead box O4)
- FOXD1-AS1 (FOXD1 antisense RNA 1)
- SLC25A25 (solute carrier family 25 member 25)
- AC013461.1
- GPBP1L1 (GC-rich promoter binding protein 1 like 1)
- PPP1R27 (protein phosphatase 1 regulatory subunit 27)
- IP6K3 (inositol hexakisphosphate kinase 3)
- SEC62 (SEC62 preprotein translocation factor)
- CADM2 (cell adhesion molecule 2)
- TBL1XR1 (TBL1X/Y related 1)
- THAP9 (THAP domain containing 9)
- ZBTB10 (zinc finger and BTB domain containing 10)
- C10orf71-AS1 (C10orf71 antisense RNA 1)
- PTCD3 (pentatricopeptide repeat domain 3)
- TSHZ1 (teashirt zinc finger homeobox 1)
- ZNF25 (zinc finger protein 25)
- ZC3H6 (zinc finger CCCH-type containing 6)
- OTOR (otoraplin)
- JMY (junction mediating and regulatory protein, p53 cofactor)
- ZEB1 (zinc finger E-box binding homeobox 1)
- OSBPL9 (oxysterol binding protein like 9)
- CWC22 (CWC22 spliceosome associated protein)
- KLHL8 (kelch like family member 8)
- FHL5 (four and a half LIM domains 5)
- LIM2 (lens intrinsic membrane protein 2)
- RRM2B (ribonucleotide reductase regulatory TP53 inducible subunit M2B)
- TMEM70 (transmembrane protein 70)
- TIGD7 (tigger transposable element derived 7)
- UBE2V2 (ubiquitin conjugating enzyme E2 V2)
- RAVER2 (ribonucleoprotein, PTB binding 2)
- UCKL1 (uridine-cytidine kinase 1 like 1)
- ZNF271P (zinc finger protein 271, pseudogene)
- RP4-680D5.8
- EPM2A (EPM2A glucan phosphatase, laforin)
- CSRNP2 (cysteine and serine rich nuclear protein 2)
- ZNF250 (zinc finger protein 250)
- SS18L1 (SS18L1 subunit of BAF chromatin remodeling complex)
- PPP2R3A (protein phosphatase 2 regulatory subunit B''alpha)
